Organism: Mus musculus
Source: Enrichr library RNA-Seq Disease Gene and Drug Signatures from GEO
Set type: genes differentially expressed between conditions of a GEO RNA-seq study
Resource: http://www.ncbi.nlm.nih.gov/geo/

Up-regulated or higher (497):
Rpl13, Cluh, Rps4x, Cyp2d22, Cyp4v3, Rdh7, Sdc2, Slc22a1, Oaz1, Tdo2, Pck1, Rpl8, Etfb, Cfb, Rgn, Slc25a3, Hsd3b7, Rpl18a, Gabarap, Cyp2d26, Cfi, Elovl3, Apoa2, Akr1a1, Gldc,
Got2, Lars2, Ifitm3, Cyp7a1, GM15662, Abcb11, Ddx5, Mcfd2, Serpina1a, Aldh1a1, Pttg1ip, Col18a1, Arg1, mt-Nd2, Rps3a1, Ndrg1, Mup20, Gulo, Atp5pb, Rbp4, Fga, Sdha, Bhmt2, Kng1, Lamp2,
Gc, Lamp1, Slc7a2, Cd164, Lgals9, Rarres2, Clu, Gm15500, Itih3, Inmt, Hdlbp, Gstm6, Cyp2d10, Ubb, Orm1, Selenbp1, Cyp2b10, Lipa, Uroc1, Agt, Hrg, Pgrmc1, Mug1, Agpat2, Ambp,
Serpina3n, Comt, Cd81, Tpi1, Ivd, Rpl23, Aldh7a1, Apoc3, Nipsnap1, C8g, Tmem176b, Eno1, Serpind1, Psap, Igf1, Cyb5a, Hsp90ab1, Qdpr, Ugt2b36, Tmem176a, Cps1, Gstm1, Cp, Ppia, Sdc1,
Hamp2, Abcd3, Aldh2, Slc25a39, Pzp2, Ak3, Tmbim6, Rack1, Pxmp2, Ugt2b1, Akr1c6, Pcx, Gpt, Rpl10-ps3, Hc, Slc38a4, Pm20d1, Tmprss6, Gnmt, Ahsg, Ctsl, Acly, Nnmt, Fmo5, Pdia6,
Lipc, Hmgcs1, Ftl1, Kynu, Cyp2c55, Cyp4a10, Sardh, Gsta3, Cers2, Ass1, Crp, Ceacam1, Prlr, Mbl2, Tmt1b, Rpl7a, Ly6e, Serpinc1, RP24-560O24, Pnkd, Cyp27a1, Rplp0, Psen2, Aldh1l1, C2cd2,
Gls2, Hsd3b3, Aldh4a1, Slc27a5, Rpl41, Sec14l2, Rps13-ps1, Elovl5, Serpina1b, Esd, P4hb, Agxt2, Slco2b1, Bhmt, Aass, F12, Ttr, Scp2, Hspa9, Acsl5, mt-Cytb, Rps27a, Rpl14, Pipox, Pon1,
Cyb5b, Apoh, Asgr2, Prodh, Ei24, Hibadh, Lap3, Fgb, Igfbp4, Serpina1c, Haao, Serping1, C3, Aldh8a1, C9, Lrp1, Gckr, Aldh6a1, Slc29a1, Fn1, Eef1g, Clpx, Apon, Echdc2, Cfh,
Dcaf11, Abcc3, Aldh9a1, Rps12-ps3, Agxt, Tpt1, Sord, Lonp2, Cyp2c54, Ces3a, Chchd2, Rps2, Hspa8, Eef1a1, G6pc1, Chp1, Pemt, Amdhd1, Cyp2c37, Idh1, Adh1, Cyp2e1, Serpinf2, Rpl6, Selenop,
Cyp2j5, Pygl, Dpyd, Lpl, Serpina3k, Pgk1, Hadha, Prdx6, Vtn, mt-Co2, Apof, Cyp2c40, Ephx2, Ppib, Rpl4, Serpinf1, Fpgs, Eif4a2, Cyp2c29, mt-Nd4, Ephx1, Atp5f1b, Rorc, Dmgdh, Ccni,
Gstk1, Rps9, Itih4, Fgl1, Ugt3a2, Ugt2b5, Atp5mc3, Sema4g, Plg, Coq8a, Mup18, Os9, Fetub, Acadvl, Slc27a2, Hmgcs2, Rps24, Tymp, Rpl21, Wbp1l, Atp5f1c, Stra6l, Itih1, Mgst1, Nrn1,
Upb1, Rpl7, Rpl9, Hebp1, Etfdh, Rida, Raet1d, Dbi, Srsf5, mt-Nd6, Cyp3a59, Paics, Acaa2, Cep85, Uba52rt, Actb, Chd9, H6pd, Cyp8b1, Mdh1, Creg1, B2m, Pdia3, Rps5, St3gal1,
Adk, Gcdh, Gm7536, Cyp2c68, Cyp3a11, Cds2, Ttc36, F10, Apob, Insig2, Phyh, Rpl13a, Fth1, Prdx1, Bsg, Cyp2a12, Cd1d1, Proc, Rnase4, Glo1, Tubb2a, Ttpa, mt-Nd5, Acox1, Rps14,
Rpl26, Cyp4f15, Slc16a2, Cyp2c70, Ndufs2, Sult1d1, Coxfa4, Asl, Eef2, Ctsd, Gstm2, Tsc22d3, Rpl17, Fh1, Proz, Cdo1, Otc, Tfr2, Itih2, Got1, Slco1a4, Papss2, Atf5, Sephs2, Ugp2,
Nat8f2, Slc10a1, Abat, Fbp1, Sod1, Cpn2, Adh5, Ugt2b35, Gpt2, Rps6, Hp, BC089597, Cd36, mt-Atp6, Glul, Surf4, Suox, Rpsa, Hal, Amy1, Apoc1, Rps3, Slc25a5, Cnbp, Mbl1,
Cyp4a14, Hacl1, Lrg1, Apoe, Cyp4f14, Sigmar1, Hpd, Adipor2, Apoa1, Angptl3, Entpd5, Hectd2, Rpl11, Bche, Glud1, Gm29216, Mup10, Grhpr, H2-Q10, Atp5f1a, Sult2a8, Aplp2, Tst, Gpat4, Rpl3,
Vdac1, Dpys, Rps17, Sult2a7, Fah, Pcbd1, Cbs, Txn2, Rsrp1, Eif5a, Cyp2f2, C4b, Hpx, Aldob, Pah, Lcat, Hsd17b13, Errfi1, Sult1a1, Ctsb, Rps18, Mthfd1, Echs1, Tle5, Ldha,
Naca, Rplp1, Gstm3, Trf, Rps8, Hgd, Pigr, Gm10275, Canx, Hpn, Cpb2, Tat, Cox4i1, Rpl19, F2, Ptms, Tmem205, Dhcr24, Cfhr2, Aldh1a7, Chka, Qsox1, Apoc4, Stard10, Apoa5,
Reep6, Pecr, Mug2, Acsl1, Acat3, Azgp1, Dhrs3, mt-Co3, Fkbp4, Cyp2c50, Calr, Elovl2, Slc25a15, Serpina1d, Ugt2a3, Oat, Etfa, Cyp3a25, Cth, Ces1c, Fgg, Gstz1, Ftcd, Hsp90b1, Ces2e,
Gapdh, Ndrg2, Ppp1r3b, Gpx1, Rps15, Gnas, Hspd1, Ehhadh, Slc25a23, Asgr1, Cat, Pgam1, Adam11, Vcp, C4bp, Gjb1, Cyp2c69, Ahcy, Ubc, Ctsz, Mat1a, Itm2b

Down-regulated or lower (499):
mt-Co1, Hsd11b1, Cebpa, Ehbp1l1, Mup1, Icam1, Slc10a2, Epha1, Cyp4a12b, Serpina9, Wfdc21, Mup-ps16, Zbed6, Lifr, Klf9, Zfp992, Gse1, Mup19, Hectd1, Lrp2bp, Gas6, Rgs3, Dhrs7, Zfp467, Rcl1,
Ugt1a5, Fbxo30, Fcgr2b, Tpm2, Porcn, Cyb5r1, Adrb3, Herpud1, Tgm1, Cyp2b9, Gsn, AC152063, Slc25a47, Acaa1b, Sytl1, Arhgef16, Ints6, Xbp1, Mup-ps13, Cxcl1, Sorbs1, Sgk2, Myo19, Kmt2d, Slc17a2,
Nlrc5, Tifa, Zfyve26, Mapk15, Mup8, Arid1a, Slc6a9, Nktr, Fmn1, Gimap8, Dnajb9, Shb, Unc93a2, Gabbr2, Dynll1, Bhlhe41, Plpp5, Steap2, Alas1, Col27a1, Ces3b, Ptprc, Ces1e, Zswim8, Ifi27,
Atg16l2, Arhgap21, Ep300, Dbp, Rnf24, Nr0b2, Slc41a1, Kyat1, Slc22a30, Bcl6, Mn1, Tlr5, Ufl1, Blvrb, Bach1, Jade1, Enho, Ranbp2, Setd1b, Cxcl13, Efhd2, Nr3c2, Bdp1, Tmem51, Cyp2d37-ps,
Jun, Fgfr1, Flna, Onecut1, Slc2a5, Slc1a2, Kalrn, Sh3bgrl2, Dpy19l3, Smyd1, Gstp1, B4galt5, Mup3, Zfhx2, Mapkapk3, Kyat3, Sparcl1, Tbx3, Vegfb, Capn10, C1s1, Socs3, Cars1, Ugt1a10, Ucp2,
Cd5l, Tmem25, Gfpt1, Dct, Mtss1, Nr1d2, Osgin1, Ppara, Rgs16, Ppp1r13b, Dcun1d4, Emp2, Alb, Nipbl, Ubr5, Ifi27l2b, Btaf1, Cyp46a1, Mup13, Tbc1d16, Klhdc7a, Klf10, Gm42857, Chuk, Foxk2,
Hamp, Ugcg, Brwd1, Slc22a26, Proca1, Nr2f2, Sdc3, Gpat3, Scd1, Cd74, Lrp4, Orm3, Spry4, Timp3, St3gal6, Serpina1e, Phldb1, Pparg, Pfkfb3, Zfp292, Tnrc18, Spred1, Mup14, Ier2, Erlin1,
Armcx3, Sec24d, Cep162, Fbrs, Lmbrd2, Reep5, Dio1, Disp2, Nhsl3, Maff, Slc20a1, C1galt1, Syne3, Atg16l1, Prex1, Rnpep, Zfp982, Gm28661, Gm10359, Slc12a7, Fasn, A1cf, Ces1b, Zfp36l2, Spaca6,
Foxa3, Ralgps2, Cyp2j9, Rnf145, Cyp2c23, Rasgrp2, Ppp1r10, Tmsb4x, Tbc1d10a, Slc40a1, Jund, Iffo2, Cyp2d34, Prss8, 2900026A02Rik, Midn, Egr1, Ctsc, Asap3, Gna12, Cadm4, Hs3st3b1, Mgst3, Arrdc3, Sult3a1,
Mup-ps12, Il17rb, A1bg, Junb, Plk3, Zfp707, Azin2, Cish, Me1, Cyp2u1, Rps6ka1, Mup9, Cyp17a1, Spsb4, Mup16, Gdf15, Dab2, Creld2, Ltbp4, Tagln2, Sel1l3, Pltp, Tcirg1, Clec2h, Zfp445,
Ddx3y, Susd4, Stard4, Tmc7, Vegfa, Nfxl1, Ets2, Sox12, Rab3d, Pprc1, Plekhb1, Rnf43, Serpina6, Cdc42ep1, Il15ra, Ppl, Bcl3, Card10, Chrna4, Dsg1c, Cyp3a44, Zyx, Gprin3, C8a, Zfp598,
Ces1d, Chdh, Pdilt, Fitm1, Sult5a1, Lratd2, Rnf186, Wnk4, Stat6, Gadd45a, GM21962, Pik3r1, Ank3, Pex11a, Edem3, Bmf, Aacs, Hsd17b6, Trib1, Gm17131, Slc16a11, Erbin, Cyp3a41a, Rps13-ps2, Tnfrsf19,
Pnpla3, Rec8, Uox, Tsc22d2, Cux2, Trib3, Mid1ip1, Zfp36, Arap3, Slc22a27, Dnah7b, Inhbe, Sipa1l2, Gm42669, Map3k2, Larp4, Slc47a1, Dusp6, Slc38a3, Pcsk4, Dmpk, Cxcl9, Cyp2d40, Acot3, Smim1,
Arhgap4, Rap2a, As3mt, Rnf19b, Insig1, Anks4b, Tns2, Nab2, Gm45038, Acsm5, Tiam2, Paqr7, Slco1a1, 5031439G07Rik, Mpdz, Bcar1, Fgfr2, Prodh2, Slc25a30, Arhgap5, Fkbp5, Wipi1, Gpr146, Fabp1, Gm13456,
Rdh16, Smim22, Nat8, Rnf152, Epb41l4b, Serpinb8, Fgfr3, Ugt1a9, Nrep, Npr2, Zfpm1, Nrp1, Erdr1x, Acaa1a, Arhgap6, Ces2c, Actn1, Coq10b, Socs2, Hes1, Eif2s3y, Plekha6, Adh4, Hdc, Ripk2,
Mme, Csad, Gbp11, Cys1, Abca6, Gsta4, Nrp2, Elovl6, Gm8893, Fabp5, Rcan2, mt-Nd3, Pcp4l1, Aldh3b3, G6pdx, Plcxd2, Lyz2, Chd3, Serpine2, Clec2d, Sult2a2, Rogdi, Mup12, Mup7, Gm13835,
Marco, Gpc1, Ak4, Hipk2, Ipmk, Per3, Amigo1, Kcnk10, Ypel3, Syne4, Slc13a2, Cyp4a12a, Cpne2, Fzd7, mt-Nd1, Pgap1, Serpina4-ps1, Eif4e3, Pdia5, Mup15, Gm12671, Ca3, Klf11, D130043K22Rik, Brd1,
H2-K2, Raph1, Fbxo21, Gm4956, Dact1, Id1, Mapre2, Saa3, Cxcl12, Cyp26a1, Cyp2a5, Rps13, Cyp2d41-ps, Gsta2, Rassf4, Abcc9, Prkd3, Retsat, Cyp2a4, Abcd2, Gstt2, Onecut2, Mup11, Glcci1, Baz1a,
Saa4, Hes6, Mafb, Arsa, Peg3, Tafa2, Unc13b, Mup-ps19, Ciart, Tle2, H2-Q7, Wfdc2, Gpcpd1, Gcnt4, Abca1, Hspb1, Mcm10, Ugt2b37, Adarb1, Gys2, Naip2, Tbc1d2b, Sh2b2, Pik3c2a, Selenbp2,
Fmo3, Ccnd1, Gimap9, Apom, Hycc1, Rdh9, Depp1, S1pr5, Nr1d1, Mup17, Gm8941, Smad9, Arhgap26, Atrnl1, Gnat1, Gjb2, Lipg, Bco1, Tle3, Aldh3a2, Cd276, Ccnd2, Slc2a2, Cyp2b13

Set: Bmal1 Liver Knockout ZT04 GSE70499
Study: GSE70499
